Epirubicin (hydrochloride)_NCI-H2030
Homo sapiens, Harmonizome dataset Tahoe Therapeutics Tahoe 100M Perturbation Atlas

Epirubicin (hydrochloride) perturbation in NCI-H2030 cell line (Tahoe Therapeutics)

Set type: drug perturbation
Association: gene-drug perturbation associations by differential expression of gene following drug perturbation
Measurement: gene expression by RNA-seq

Increased expression (100):
- FTH1 (ferritin heavy chain 1)
- TOP2A (DNA topoisomerase II alpha)
- HSP90AA1 (heat shock protein 90 alpha family class A member 1)
- HSP90AB1 (heat shock protein 90 alpha family class B member 1)
- MKI67 (marker of proliferation Ki-67)
- RPL4 (ribosomal protein L4)
- CENPF (centromere protein F)
- TUBA1B (tubulin alpha 1b)
- ARL6IP1 (ARL6 interacting reticulophagy regulator 1)
- YBX1 (Y-box binding protein 1)
- UBE2C (ubiquitin conjugating enzyme E2 C)
- FGB (fibrinogen beta chain)
- NUCKS1 (nuclear casein kinase and cyclin dependent kinase substrate 1)
- ANLN (anillin, actin binding protein)
- RPS12 (ribosomal protein S12)
- AP2B1 (adaptor related protein complex 2 subunit beta 1)
- NUSAP1 (nucleolar and spindle associated protein 1)
- TPX2 (TPX2 microtubule nucleation factor)
- DLGAP5 (DLG associated protein 5)
- CALM2 (calmodulin 2)
- TUBB (tubulin beta class I)
- KNL1 (kinetochore scaffold 1)
- TPM3 (tropomyosin 3)
- RPS2 (ribosomal protein S2)
- TPI1 (triosephosphate isomerase 1)
- CENPE (centromere protein E)
- PFN1 (profilin 1)
- EEF1G (eukaryotic translation elongation factor 1 gamma)
- HMGB2 (high mobility group box 2)
- HMGB1 (high mobility group box 1)
- RFWD3 (ring finger and WD repeat domain 3)
- HADHA (hydroxyacyl-CoA dehydrogenase trifunctional multienzyme complex subunit alpha)
- NQO1 (NAD(P)H quinone dehydrogenase 1)
- NCAPD2 (non-SMC condensin I complex subunit D2)
- GSTP1 (glutathione S-transferase pi 1)
- PGAM4 (phosphoglycerate mutase family member 4)
- KLF6 (KLF transcription factor 6)
- PABPC1 (poly(A) binding protein cytoplasmic 1)
- EPB41L2 (erythrocyte membrane protein band 4.1 like 2)
- AURKA (aurora kinase A)
- STAT1 (signal transducer and activator of transcription 1)
- THBS1 (thrombospondin 1)
- SGO2 (shugoshin 2)
- ANP32E (acidic nuclear phosphoprotein 32 family member E)
- RPL18 (ribosomal protein L18)
- NAMPT (nicotinamide phosphoribosyltransferase)
- TAGLN2 (transgelin 2)
- BUB1 (BUB1 mitotic checkpoint serine/threonine kinase)
- SERF2 (small EDRK-rich factor 2)
- DNMT1 (DNA methyltransferase 1)
- PRC1 (protein regulator of cytokinesis 1)
- HSPA8 (heat shock protein family A (Hsp70) member 8)
- GTSE1 (G2 and S-phase expressed 1)
- KIF23 (kinesin family member 23)
- RPS3 (ribosomal protein S3)
- PRRC2A (proline rich coiled-coil 2A)
- PA2G4 (proliferation-associated 2G4)
- CLU (clusterin)
- CKAP2L (cytoskeleton associated protein 2L)
- EIF4H (eukaryotic translation initiation factor 4H)
- STMN1 (stathmin 1)
- RACK1 (receptor for activated C kinase 1)
- CCT5 (chaperonin containing TCP1 subunit 5)
- PSME2 (proteasome activator subunit 2)
- PCBP2 (poly(rC) binding protein 2)
- NDC80 (NDC80 kinetochore complex component)
- CMC2 (C-X9-C motif containing 2)
- CLSPN (claspin)
- ASPM (assembly factor for spindle microtubules)
- MMS22L (MMS22 like, DNA repair protein)
- TMA7 (translation machinery associated 7 homolog)
- KIF20A (kinesin family member 20A)
- WBP11 (WW domain binding protein 11)
- CENPU (centromere protein U)
- KIF11 (kinesin family member 11)
- RANBP1 (RAN binding protein 1)
- FGA (fibrinogen alpha chain)
- LMNA (lamin A/C)
- KPNA2 (karyopherin subunit alpha 2)
- NFE2L1 (NFE2 like bZIP transcription factor 1)
- STIL (STIL centriolar assembly protein)
- NARS1 (asparaginyl-tRNA synthetase 1)
- PTTG1 (PTTG1 regulator of sister chromatid separation, securin)
- KIF4A (kinesin family member 4A)
- GPX4 (glutathione peroxidase 4)
- AXL (AXL receptor tyrosine kinase)
- ANKZF1 (ankyrin repeat and zinc finger peptidyl tRNA hydrolase 1)
- DIAPH3 (diaphanous related formin 3)
- GANAB (glucosidase II alpha subunit)
- TUBG1 (tubulin gamma 1)
- KDELR1 (KDEL endoplasmic reticulum protein retention receptor 1)
- KIAA0586 (KIAA0586)
- CDKN3 (cyclin dependent kinase inhibitor 3)
- CDK1 (cyclin dependent kinase 1)
- KIFC1 (kinesin family member C1)
- HMMR (hyaluronan mediated motility receptor)
- PER1 (period circadian regulator 1)
- APRT (adenine phosphoribosyltransferase)
- BUB1B (BUB1 mitotic checkpoint serine/threonine kinase B)
- EXO1 (exonuclease 1)

Decreased expression (100):
- MT2A (metallothionein 2A)
- ROBO2 (roundabout guidance receptor 2)
- PDE4D (phosphodiesterase 4D)
- ERO1A (endoplasmic reticulum oxidoreductase 1 alpha)
- PITPNC1 (phosphatidylinositol transfer protein cytoplasmic 1)
- THSD4 (thrombospondin type 1 domain containing 4)
- DOCK4 (dedicator of cytokinesis 4)
- SAMD4A (sterile alpha motif domain containing 4A)
- GAPDH (glyceraldehyde-3-phosphate dehydrogenase)
- FNDC3B (fibronectin type III domain containing 3B)
- ACTG1 (actin gamma 1)
- NFAT5 (nuclear factor of activated T cells 5)
- PM20D1 (peptidase M20 domain containing 1)
- GRAMD1B (GRAM domain containing 1B)
- POTEF (POTE ankyrin domain family member F)
- ZFAND3 (zinc finger AN1-type containing 3)
- CMIP (c-Maf inducing protein)
- FMNL2 (formin like 2)
- EIF1 (eukaryotic translation initiation factor 1)
- ERBIN (erbb2 interacting protein)
- ARIH1 (ariadne RBR E3 ubiquitin protein ligase 1)
- IGFBP3 (insulin like growth factor binding protein 3)
- SVIL (supervillin)
- LPP (LIM domain containing preferred translocation partner in lipoma)
- TRIO (trio Rho guanine nucleotide exchange factor)
- IER3 (immediate early response 3)
- MCL1 (MCL1 apoptosis regulator, BCL2 family member)
- ITGB1 (integrin subunit beta 1)
- COPA (coat protein complex I subunit alpha)
- UBASH3B (ubiquitin associated and SH3 domain containing B)
- LDHA (lactate dehydrogenase A)
- TBC1D8 (TBC1 domain family member 8)
- PLOD2 (procollagen-lysine,2-oxoglutarate 5-dioxygenase 2)
- ANKRD11 (ankyrin repeat domain 11)
- USP34 (ubiquitin specific peptidase 34)
- P4HB (prolyl 4-hydroxylase subunit beta)
- WAC (WW domain containing adaptor with coiled-coil)
- PARD3 (par-3 family cell polarity regulator)
- DOCK5 (dedicator of cytokinesis 5)
- RBM39 (RNA binding motif protein 39)
- GBE1 (1,4-alpha-glucan branching enzyme 1)
- RICTOR (RPTOR independent companion of MTOR complex 2)
- RPL35A (ribosomal protein L35a)
- PDLIM5 (PDZ and LIM domain 5)
- S100A6 (S100 calcium binding protein A6)
- DENND4A (DENN domain containing 4A)
- RPL19 (ribosomal protein L19)
- KTN1 (kinectin 1)
- BIRC6 (baculoviral IAP repeat containing 6)
- CRIM1 (cysteine rich transmembrane BMP regulator 1)
- PYGL (glycogen phosphorylase L)
- ELL2 (elongation factor for RNA polymerase II 2)
- TMSB10 (thymosin beta 10)
- PUM2 (pumilio RNA binding family member 2)
- FTL (ferritin light chain)
- FBXO11 (F-box protein 11)
- EGFR (epidermal growth factor receptor)
- MYOF (myoferlin)
- RPL31 (ribosomal protein L31)
- MACF1 (microtubule actin crosslinking factor 1)
- GOLGA4 (golgin A4)
- FLNB (filamin B)
- MKLN1 (muskelin 1)
- PTK2 (protein tyrosine kinase 2)
- NDRG1 (N-myc downstream regulated 1)
- MARK3 (microtubule affinity regulating kinase 3)
- AKAP13 (A-kinase anchoring protein 13)
- RPLP1 (ribosomal protein lateral stalk subunit P1)
- RAB1A (RAB1A, member RAS oncogene family)
- ARHGAP26 (Rho GTPase activating protein 26)
- SHANK2 (SH3 and multiple ankyrin repeat domains 2)
- TPT1 (tumor protein, translationally-controlled 1)
- HIVEP2 (HIVEP zinc finger 2)
- GLG1 (golgi glycoprotein 1)
- VIM (vimentin)
- HLA-B (major histocompatibility complex, class I, B)
- DST (dystonin)
- UBR5 (ubiquitin protein ligase E3 component n-recognin 5)
- PTPRM (protein tyrosine phosphatase receptor type M)
- TPM4 (tropomyosin 4)
- SRGAP1 (SLIT-ROBO Rho GTPase activating protein 1)
- VPS13B (vacuolar protein sorting 13 homolog B)
- EXT1 (exostosin glycosyltransferase 1)
- JMJD1C (jumonji domain containing 1C)
- RPS8 (ribosomal protein S8)
- HSPA5 (heat shock protein family A (Hsp70) member 5)
- RPS25 (ribosomal protein S25)
- SMOC1 (SPARC related modular calcium binding 1)
- SEC31A (SEC31 homolog A, COPII component)
- ABL2 (ABL proto-oncogene 2, non-receptor tyrosine kinase)
- IGF2 (insulin like growth factor 2)
- S100A10 (S100 calcium binding protein A10)
- ASH1L (ASH1 like histone lysine methyltransferase)
- RERE (arginine-glutamic acid dipeptide repeats)
- MTHFD1L (methylenetetrahydrofolate dehydrogenase (NADP+ dependent) 1 like)
- BRD2 (bromodomain containing 2)
- RPL23 (ribosomal protein L23)
- ZSWIM6 (zinc finger SWIM-type containing 6)
- GLIS3 (GLIS family zinc finger 3)
- NEDD4L (NEDD4 like E3 ubiquitin protein ligase)
